Organism: Homo sapiens
Source: Enrichr library LINCS L1000 Chem Pert
Set type: genes differentially expressed after treatment with a drug or compound
Resource: https://clue.io/

Up-regulated or higher (63):
- AACS (acetoacetyl-CoA synthetase)
- ACKR3 (atypical chemokine receptor 3)
- ACSL1 (acyl-CoA synthetase long chain family member 1)
- AGR2 (anterior gradient 2, protein disulphide isomerase family member)
- ARFIP2 (ARF interacting protein 2)
- ASNS (asparagine synthetase (glutamine-hydrolyzing))
- BLVRA (biliverdin reductase A)
- CCDC92 (coiled-coil domain containing 92)
- CDH3 (cadherin 3)
- CPE (carboxypeptidase E)
- CRTAP (cartilage associated protein)
- CSGALNACT1 (chondroitin sulfate N-acetylgalactosaminyltransferase 1)
- CSTA (cystatin A)
- CTSL (cathepsin L)
- CXCL13 (C-X-C motif chemokine ligand 13)
- DACH1 (dachshund family transcription factor 1)
- DDB2 (damage specific DNA binding protein 2)
- DDIT4 (DNA damage inducible transcript 4)
- DNAJC10 (DnaJ heat shock protein family (Hsp40) member C10)
- ELOVL5 (ELOVL fatty acid elongase 5)
- ERG (ETS transcription factor ERG)
- FMOD (fibromodulin)
- GALNT7 (polypeptide N-acetylgalactosaminyltransferase 7)
- GFUS (GDP-L-fucose synthase)
- GOLGA5 (golgin A5)
- HGD (homogentisate 1,2-dioxygenase)
- HSPA2 (heat shock protein family A (Hsp70) member 2)
- HTATIP2 (HIV-1 Tat interactive protein 2)
- KRT81 (keratin 81)
- ME1 (malic enzyme 1)
- MFAP5 (microfibril associated protein 5)
- MOAP1 (modulator of apoptosis 1)
- MUC5B (mucin 5B, oligomeric mucus/gel-forming)
- MXRA5 (matrix remodeling associated 5)
- NUCB2 (nucleobindin 2)
- P4HTM (prolyl 4-hydroxylase, transmembrane)
- PACSIN3 (protein kinase C and casein kinase substrate in neurons 3)
- PBX3 (PBX homeobox 3)
- PDZK1IP1 (PDZK1 interacting protein 1)
- PECAM1 (platelet and endothelial cell adhesion molecule 1)
- PIP (prolactin induced protein)
- PLAGL1 (PLAG1 like zinc finger 1)
- PLCB4 (phospholipase C beta 4)
- PRKCH (protein kinase C eta)
- RAP1GAP (RAP1 GTPase activating protein)
- RAP1GAP2 (RAP1 GTPase activating protein 2)
- RGS5 (regulator of G protein signaling 5)
- SCGB1D2 (secretoglobin family 1D member 2)
- SCGB2A2 (secretoglobin family 2A member 2)
- SFRP1 (secreted frizzled related protein 1)
- SLC12A2 (solute carrier family 12 member 2)
- SPATA20 (spermatogenesis associated 20)
- SPINK2 (serine peptidase inhibitor Kazal type 2)
- TARP (TCR gamma alternate reading frame protein)
- TFF1 (trefoil factor 1)
- TMED10 (transmembrane p24 trafficking protein 10)
- TPD52 (tumor protein D52)
- TRAF5 (TNF receptor associated factor 5)
- TSPAN4 (tetraspanin 4)
- UBR7 (ubiquitin protein ligase E3 component n-recognin 7)
- UCHL1 (ubiquitin C-terminal hydrolase L1)
- WARS1 (tryptophanyl-tRNA synthetase 1)
- ZBTB38 (zinc finger and BTB domain containing 38)

Down-regulated or lower (42):
IFITM3, LAMP5, ID1, SERPINE1, TFR2, SET, TMPO, HPGD, UCP2, MPZL2, LAPTM4B, INAVA, CLDN3, PTX3, CCL2, PPP1R15A, CAPN1, KLF6, PDGFRA, ACSL5, HSD17B2, TPM1, TIMP3, ALDOC, IGFBP5,
JPT1, MARCKSL1, TFPI, UBE2S, SLPI, AMIGO2, TMSB15A, CLIC5, ID4, HSPB1, SPON1, ENC1, TMEM100, DDX10, RRP15, GADD45B, FOXG1

Gene list: LJP005 SKBR3 24H-CYT387-10
